Organism: Homo sapiens
Source: Enrichr library LINCS L1000 Chem Pert
Set type: genes differentially expressed after treatment with a drug or compound
Resource: https://clue.io/

Up-regulated or higher (79):
AAK1 ADAMTS8 AKR7A3 ALDH1A2 AOX1 ARHGAP19 ARHGAP22 ARHGAP28 ASXL2 AZGP1P1 BCKDHB CACNA1I CAST CD86 CLCNKB CLN8 CTSE CYP3A43 DAXX DEFB1 DNAH9 DNTTIP2 EIF4B EPHX2 EPS8L1
ERC2 FBLN2 FUT9 GAS2 GCAT GNL3L IER3 INHBE IREB2 IRF1 ITIH4 LDHC LDLR LOC440434 MSX1 NABP1 NEMP1 NPEPL1 NQO2 NRG1 NRXN2 ODAD2 PACRG PLP1 PLS3
PLSCR2 PLXDC1 PLXNA1 PODNL1 PODXL POLR3F PRODH PRX PSORS1C2 REEP4 RHOV RNASEH2A RPA1 RPL31 RREB1 SLC17A2 SLC22A1 SLC29A1 SLC30A10 SLC38A6 SLC38A7 SNAPC3 SNX13 SPINK2 SSTR3
STK39 ZNF821 ZNF83 ZNF862

Down-regulated or lower (139):
ZNF839, FAM163A, ZSCAN12, DNAJC6, FDPS, ABCF3, H2AC11, EBF2, NUS1P3, ATP2B2, GYPA, CSPG4, CERS4, PLK1, BCAN, CPNE3, KLK13, RBM6, ZNHIT6, IKBKE, EXOC1, LOC220594, USP1, CRYZ, TCERG1,
RAB11B, HMBS, CST6, PGRMC1, PLEKHJ1, CCDC25, TGFB2, FPR2, DYRK2, PPP3CA, PROM1, CORO1A, DYNLT3, RBM15B, CTSZ, CDK4, HCG4, MAPKBP1, CRY2, ACADL, CLEC11A, CCDC106, COX5A, GATA4, RARB,
CHRNG, CRTC3, ANKMY1, CMC2, ALPK3, ERLIN1, NUP133, CASP1, PRB1, DBP, FSTL3, GCG, BIRC2, FGA, ACYP2, DDX19A, ATP9A, NALF2, ADSS2, FLJ42627, DUSP1, RACK1, DPT, CADM3, AOAH,
CALCB, HGFAC, AMIGO2, BACE1, CD300A, FOXG1, ZNF79, EMC8, CAPG, CD33, SSBP2, PSMD4, GAS1, EPS8, FAM53B, CPS1, PNLIPRP2, DLEC1, EZH1, NRF1, CDHR1, CDK2, RECK, CASP5, WDR83OS,
AGPAT3, CPS1-IT1, CORT, ARRB2, PTK2B, CGREF1, NAXD, CSNK2A1, CHRNB1, FZD7, LONRF3, HADHA, ZYX, BMP3, ALPL, ADCY2, ATP2C1, CHMP4A, CACYBP, PMP22, PSMA5, ABAT, DENR, HEPH, ALDH7A1,
CHD7, ZNF787, ARPC4, ZNHIT3, ZNF783, UBE2J1, CCDC40, BRD4, ZSCAN16, APC, ZZEF1, APC2, ZNHIT2, NPBWR2

Gene set: CPC017 SKB 24H-herniarin-10.0
